Set: HAS3
Species: Homo sapiens
Database: Harmonizome dataset CM4AI KOLF21J CRISPRi Gene Perturbation Atlas
Description: hyaluronan synthase 3. The protein encoded by this gene is involved in the synthesis of the unbranched glycosaminoglycan hyaluronan, or hyaluronic acid, which is a major constituent of the extracellular matrix. This gene is a member of the NODC/HAS gene family. Compared to the proteins encoded by other members of this gene family, this protein appears to be more of a regulator of hyaluronan synthesis. Alternative splicing results in multiple transcript variants. [provided by RefSeq, Dec 2010] (NCBI Entrez Gene Database, 3038)
Set type: gene perturbation
Association: gene-gene perturbation associations by differential expression of gene A following perturbation of gene B
Measurement: gene expression by RNA-seq

Increased expression (256):
SLC23A3 IRAG2 PLET1 ZNF534 SLC4A1 OCM BIRC3 CYP2C19 OR51I2 PTGER4 LOC124906892 HNF1A PAX6 GZMM LMOD2 SLX1A SLC38A8 SRL NXPH3 DMTN HPGDS GPR75 RNF112 CFP LGALS14
TPH1 APOBEC3H CELF5 PPBP TMEM176B RSPO1 DSG3 TMEM191B MUC5B HORMAD1 PEAR1 TSGA13 CDKN2B ZEB2 CNTNAP4 AKR1C2 CASP4 SCNN1G PIBF1 TAL1 S100A5 LGR5 PNOC NPIPA8 OR5V1
GNRHR MUC22 CRYGA ATOH7 SLC39A12 MYO1A ZAP70 COPZ2 MYOM3 CA1 RFPL3 MS4A15 TRPV5 GUCY2F C9orf152 LCN12 MOGAT3 ACVRL1 OC90 RAC2 SDR9C7 TAS1R2 ZNF726 ELOVL3 C20orf202
RSPH4A TRIM31 OR1C1 ASB5 LY6K DYNAP LRRC72 KISS1 NECTIN4 DIPK1B SLURP2 LOC107986837 FAM90A12 CIMAP2 DRC5 ZC3H11C EPCIP GREP1 SEPTIN12 CFAP107 ERFE GUCY1A1 C9 SAA4 RHOXF2
KLHL33 FOXD4 ACOT1 ATP13A5 ZDHHC12 PLCXD3 ZNF98 HLX SLC6A4 ZNF503 GGT5 TUBA3E DEFB1 RGS21 NR0B1 GJD4 SPDYC RNF113B SH3TC1 PGC OR2AT4 GOLGA6L4 IL31RA TNFRSF19 CHRND
CCNJ SYNE3 PTGIR NOX1 PCP2 NRL KLF1 ERICH6B SLC32A1 SLC6A17 PKDREJ CPA3 GPR12 LCT PRSS57 PLA2G4E TBPL2 APOF PCDHGB2 NACA2 GULP1 CCL27 ERICH3 CT55 RGS11
CDH10 TCP11X1 BAHCC1 RGS4 TMPPE FLRT3 ROS1 MEIS1 IL26 LAMB3 CNGB1 TTC22 MB UPK1B SLC6A20 GSTA2 MUC13 IL19 ITGAL TEKT2 CHI3L1 RAB40AL PATE4 SPATA9 PTPN20
CALR3 SIGLEC11 CFI MAPK11 LKAAEAR1 SSX3 HEPACAM FGF4 ISLR2 SPAG8 ARGFX SVIL DDX53 FGF7 GPRC5A IRX1 CEACAM21 FCGR3B ACSM2A KRT40 WFDC11 COL25A1 RNASE9 CIB4 MSLN
EVPL PLGLB2 NUTM2D IL10RA C5AR2 AMER2 ACKR1 FGF10 MLC1 CFAP54 EPHB3 CSF3R BIN2 SLC10A5 SYNRG C2orf76 DUSP22 SCT CLCN4 SCAI TACC3 PNLIPRP2 PTH2 CNTNAP1 DLL4
MEI1 CGNL1 SERPINI2 CA9 TMED3 DNMBP CLIC4 PDE6D PDIA6 ILF2 FAM174B SLC22A5 FBN1 SBF1 GMPR FAAH2 TMEM260 SIRAL2 PTPMT1 NPHP3 WNK1 GATD3 CDK2 COL2A1 NID1
FOS PTPN1 CYREN IL27RA C19orf25 TXN

Decreased expression (100):
CDHR5, C16orf86, LIPC, ZNF644, HMMR, SLC22A14, FPR2, CLDN5, AGBL1, NAPRT, TRIM28, FGF2, COLEC11, GAD1, PTGER3, MYOM2, PTX3, LRRC10B, CXCL1, FAM216B, NOVA2, AP5S1, CHRNB3, F7, GGN,
C4orf50, FGR, USP2, ATP5ME, SPRR2F, ANKDD1A, CCN5, UBE2L5, LASP1NB, NLRP14, NADSYN1, TREH, TCIRG1, ELL, VWA5B1, ZNF770, C1orf52, EME1, SDCBP, PTTG1, UBALD2, LRRTM1, KLHL10, PGGHG, IL20RB,
POLR2J2, PCLO, MRPL30, LRR1, TMEM186, KBTBD11, PFN2, ZNF404, SV2A, RHOF, OAF, PAM, NPM2, BHLHE40, ATP1B1, KAT14, OPHN1, PSMG2, CTSO, LAGE3, H2BC26, DCAF17, TDRD5, SPIN4, CENPF,
RPE, SH3RF1, G2E3, MNT, MFSD6L, EFEMP1, DUSP10, FAM184A, GTF2IRD2, SORCS3, DARS2, H6PD, TDRD12, SLC25A36, WTAP, PIK3AP1, SSPN, ZSCAN10, TBC1D9, ANAPC13, SLC39A11, GFER, TEX15, BLOC1S1, IKBKB
